# Bentamapimod_SNU-1

Organism: Homo sapiens
Source: Harmonizome dataset Tahoe Therapeutics Tahoe 100M Perturbation Atlas
Set type: drug perturbation
Association: gene-drug perturbation associations by differential expression of gene following drug perturbation
Measurement: gene expression by RNA-seq

Bentamapimod perturbation in SNU-1 cell line (Tahoe Therapeutics)

Increased expression (100):
PDE4D, HSP90AA1, EZR, CITED2, EGFR, POTEF, ZNF608, PDGFC, APLP2, HDAC9, LOC102724023, PCBP2, HSP90AB1, NCEH1, B2M, CREB5, SRRM2, SHC1, RAB27B, BRD2, EXT1, EEF1G, TJP1, EEF2, SAMD4A,
AHCYL2, ANXA1, ID3, AKAP9, LONRF2, JUN, ARID5B, ARIH1, SPATS2L, RPS6KA3, SOX9, DSTN, IFI16, PHLDA1, SGMS2, BACH2, FXR1, PRRC2C, LDHB, DIAPH1, PRDX2, HSPD1, MACROD2, SON, RPL23,
BCKDHB, BCLAF1, CSF1, DDX1, CLU, ELOVL5, RPL21, PLK2, ZSWIM6, EIF5, RPL18, ATF4, ENO2, TSC22D2, SMG1, LDHA, SPRY1, RPS3, PRPF40A, LRP12, VMP1, TMF1, YWHAH, RPS12, RPS8,
FNIP1, RPS6, TBL1XR1, TEAD1, RPS26, POLR2B, CORO1C, USP47, KPNA4, DAPK3, PPP1R15A, RPL36, MTHFD2, KIF5C, PSMD14, SRRM1, RPS2, ATP6V1A, UBXN4, ADAM9, COG6, KMT2E, ZNF148, MIDEAS, CYP51A1

Decreased expression (100):
- PTMA (prothymosin alpha)
- AHNAK (AHNAK nucleoprotein)
- HSPA5 (heat shock protein family A (Hsp70) member 5)
- BMP10 (bone morphogenetic protein 10)
- B3GALT1 (beta-1,3-galactosyltransferase 1)
- VCL (vinculin)
- TMSB4X (thymosin beta 4 X-linked)
- CPED1 (cadherin like and PC-esterase domain containing 1)
- SCD (stearoyl-CoA desaturase)
- RBMS3 (RNA binding motif single stranded interacting protein 3)
- TPT1 (tumor protein, translationally-controlled 1)
- GAPDH (glyceraldehyde-3-phosphate dehydrogenase)
- ADAM10 (ADAM metallopeptidase domain 10)
- FLNB (filamin B)
- CACNB4 (calcium voltage-gated channel auxiliary subunit beta 4)
- AGAP1 (ArfGAP with GTPase domain, ankyrin repeat and PH domain 1)
- NBEA (neurobeachin)
- MINDY2 (MINDY lysine 48 deubiquitinase 2)
- ACTG1 (actin gamma 1)
- DLG1 (discs large MAGUK scaffold protein 1)
- BMP2K (BMP2 inducible kinase)
- RPL35A (ribosomal protein L35a)
- CALM2 (calmodulin 2)
- WSB1 (WD repeat and SOCS box containing 1)
- MYO5C (myosin VC)
- INPP4B (inositol polyphosphate-4-phosphatase type II B)
- EIF4A2 (eukaryotic translation initiation factor 4A2)
- TTC28 (tetratricopeptide repeat domain 28)
- HNRNPA2B1 (heterogeneous nuclear ribonucleoprotein A2/B1)
- NAV2 (neuron navigator 2)
- CCND1 (cyclin D1)
- IMMP2L (inner mitochondrial membrane peptidase subunit 2)
- NFIA (nuclear factor I A)
- GLI2 (GLI family zinc finger 2)
- PYGB (glycogen phosphorylase B)
- TNFRSF11B (TNF receptor superfamily member 11b)
- CAMKMT (calmodulin-lysine N-methyltransferase)
- KDM3A (lysine demethylase 3A)
- PTPRG (protein tyrosine phosphatase receptor type G)
- GCNT1 (glucosaminyl (N-acetyl) transferase 1)
- MYL12B (myosin light chain 12B)
- STAT1 (signal transducer and activator of transcription 1)
- KHDRBS1 (KH RNA binding domain containing, signal transduction associated 1)
- RPL34 (ribosomal protein L34)
- S100A6 (S100 calcium binding protein A6)
- PGK1 (phosphoglycerate kinase 1)
- CUX1 (cut like homeobox 1)
- ARL6IP1 (ARL6 interacting reticulophagy regulator 1)
- GLI3 (GLI family zinc finger 3)
- UNC13A (unc-13 homolog A)
- RPS27A (ribosomal protein S27a)
- SDK1 (sidekick cell adhesion molecule 1)
- FOXP1 (forkhead box P1)
- GNAS (GNAS complex locus)
- ALDH1A2 (aldehyde dehydrogenase 1 family member A2)
- AP3B1 (adaptor related protein complex 3 subunit beta 1)
- SERPINB1 (serpin family B member 1)
- HNRNPK (heterogeneous nuclear ribonucleoprotein K)
- MSI2 (musashi RNA binding protein 2)
- S100A4 (S100 calcium binding protein A4)
- MTHFD1L (methylenetetrahydrofolate dehydrogenase (NADP+ dependent) 1 like)
- NPAS2 (neuronal PAS domain protein 2)
- NEBL (nebulette)
- PARD3 (par-3 family cell polarity regulator)
- APP (amyloid beta precursor protein)
- DPYD (dihydropyrimidine dehydrogenase)
- EBNA1BP2 (EBNA1 binding protein 2)
- TAS2R14 (taste 2 receptor member 14)
- CAMTA1 (calmodulin binding transcription activator 1)
- MKI67 (marker of proliferation Ki-67)
- SOX6 (SRY-box transcription factor 6)
- GNPDA1 (glucosamine-6-phosphate deaminase 1)
- DDX5 (DEAD-box helicase 5)
- KPNB1 (karyopherin subunit beta 1)
- ZNF438 (zinc finger protein 438)
- ARHGEF10 (Rho guanine nucleotide exchange factor 10)
- DENND1A (DENN domain containing 1A)
- DOCK1 (dedicator of cytokinesis 1)
- LOC112694756 (uncharaterized LOC112694756)
- RRBP1 (ribosome binding protein 1)
- HNRNPD (heterogeneous nuclear ribonucleoprotein D)
- RBM39 (RNA binding motif protein 39)
- SLC1A3 (solute carrier family 1 member 3)
- FUS (FUS DNA/RNA binding protein)
- MKLN1 (muskelin 1)
- HSP90B1 (heat shock protein 90 beta family member 1)
- RPLP2 (ribosomal protein lateral stalk subunit P2)
- NAP1L1 (nucleosome assembly protein 1 like 1)
- S100A10 (S100 calcium binding protein A10)
- ERO1A (endoplasmic reticulum oxidoreductase 1 alpha)
- GALNT5 (polypeptide N-acetylgalactosaminyltransferase 5)
- RPS24 (ribosomal protein S24)
- ALDH3A2 (aldehyde dehydrogenase 3 family member A2)
- KANK1 (KN motif and ankyrin repeat domains 1)
- RPL4 (ribosomal protein L4)
- RPL26 (ribosomal protein L26)
- GPATCH8 (G-patch domain containing 8)
- RSL1D1 (ribosomal L1 domain containing 1)
- LCORL (ligand dependent nuclear receptor corepressor like)
- NSD2 (nuclear receptor binding SET domain protein 2)
